Experiment: ESRRA KO MOUSE GSE16623 CREEDSID GENE 2159 UP
Species: Mus musculus (genes given as human orthologs)
Database: ChEA3 benchmark signatures
Content: genes that go up after a single transcription factor is knocked out, knocked down or overexpressed (GEO study)

Genes (213):
ZBTB16, TRPC3, BHLHE40, TXNIP, CDKN1C, HAO2, DDIT3, APOA2, DMKN, MTARC2, GLOD5, GPAT3, FGB, APOE, PLA2G10, APOF, PDXP, SLC25A25, F2, TNFRSF21, ALDOA, KLF1, RARB, APOC1, DNASE1,
HERPUD1, CXCL14, UNC13B, DNAJC6, AHSG, NPB, FMR1NB, CYP27B1, CDK5RAP1, SLC2A9, KLF10, MAT1A, PER2, IGLC2, CXCL10, SC5D, SCG5, HAUS7, PRKAG3, CAMK1G, PON1, ACSM5, HMGCS2, NT5C2, CWH43,
CXCR4, ZMYND12, RBP4, ADRA2B, MN1, PRNP, CIDEA, KRT10, AZGP1, HSPA1B, UCP1, PLG, CPS1, CYP26B1, AMZ1, C9, FABP1, MANF, MEX3D, PTGR1, EGR1, ALB, H2AC25, UOX, FOXRED2,
CLIC3, OSBPL5, USP2, AGMAT, SERPINC1, VTN, KLF11, HLF, CDH2, NXPH4, PMAIP1, CRY2, DNAJB1, RBKS, JCHAIN, PDK2, SERGEF, APOA1, ABCC4, PLEKHB1, ESRP1, SLC25A47, HPX, PDK4, B3GALNT1,
ANKRD34B, WFIKKN2, IFT54, CD81, NQO1, CCL5, DOCK9, GDPD3, FABP7, HSPA2, COX6A2, RUNDC3B, LTC4S, TC2N, TMEM8B, KCNAB2, MAP2K6, DHTKD1, UROC1, ITIH4, GNMT, GRHL1, C8G, HSPA1A, OSR2,
QPRT, TIMD4, ARG1, ITIH3, GC, FMNL1, PFKP, TTYH3, DUSP9, KCP, CIART, TSC22D3, SLC10A6, PLA2G5, RUNDC3A, OLFM4, TMTC4, CYP24A1, SPNS3, URAHP, NAB2, ALDH1A1, COQ10B, PIGQ, PER1,
ALAS2, ATP4A, NOX4, MKNK2, APOB, DBP, EMILIN2, COX7A1, HAMP, SLC2A5, TSTD1, CIRBP, NAP1L5, TTC39C, SLC27A5, ACAA2, SARDH, REV1, RGN, COX8BP, CCS, BHMT, AGMO, AMBP, CBS,
NR1D1, CORO2A, ORM1, PIK3C2G, TMEM252, SMCP, NEFL, KRTAP1-5, SLC66A3, CYP1A2, COLEC11, NOCT, SRD5A1, EPOR, APOA5, RND2, CADM4, DUSP6, TDO2, OSGIN1, THAP4, GYPC, MBL2, CLYBL, APOC3,
NPR2, NEUROG2, THRSP, POPDC3, SLC22A4, CHRDL1, UPP2, PLK3, RBM11, MAB21L3, RCAN1, NDRG2, FLVCR2
